# galantamine-4772

Organism: Homo sapiens
Source: Harmonizome dataset CMAP Signatures of Differentially Expressed Genes for Small Molecules
Set type: small molecule perturbation
Association: gene-small molecule associations by differential expression of gene following small molecule perturbation
Measurement: gene expression by microarray

Increased expression (97):
GLP1R FBXL7 GLRB FYN CLEC2B CPN2 IL1RAPL2 TGM2 RIF1 FGL1 SLCO2A1 OR1F2P PLLP CTAGE1 RPS14 KLF12 IL11 CLDN11 STK11 PLAC4 DRD2 ACTG2 ICOSLG HEY2 ZFHX2
TAT CDH10 H2BC14 TUBA4B GREB1L ARR3 FNTB DUSP10 CACNG1 OR1D2 SPINK1 TCP11L1 F5 NPAS2 JPH3 OR2S2 DMPK CSTF2T TSC22D4 GAB1 VCAN SH3TC1 ZNF589 INHBC DNAJA4
FCER1G GRB10 OVGP1 CD101 POU4F1 CCNT2 PCDH11Y CD8B SHFL INA SUGP1 UPK3B ZNF419 PLCB1 INHBE HLF OSBPL3 DNASE1L3 SLC12A4 NSUN6 TUBA3C PLEKHF1 CXCR4 ZNF771 LINC00312
OBSCN ZNF287 UTP25 ACRV1 GGT1 LEF1 NOL12 CCNP HNF4A GAP43 CFAP410 AASS KIR2DS1 CLCA2 HP GLIPR1 IGLJ3 CCDC85B SCARF1 GPSM3 AAGAB IRF8

Decreased expression (98):
STBD1 FKBP10 PARPBP BCL2L2 LINC00115 XRCC2 BRIX1 RARS1 LMNB1 HAUS6 THAP7 OXR1 TMOD3 SAYSD1 ZNF430 GTF2H3 PC CBX4 ZNF446 GPALPP1 FBXO3 NMU NUDT6 JUNB TMEM62
MAP1S MAFB USP5 NEDD4 SCML1 PACS1 CARS2 BCL9 ERN2 ADGRA3 SGMS1 ZNF195 XPC XPNPEP3 TCTN1 ZNF271P SHCBP1 RFWD3 CMAS TRIM5 RFX7 MEIS1 GINS4 CEP72 ZNF721
IFT81 KCNK15 NFKBIE FPGT LACTB2 SLC25A23 CDKN2AIP PELI1 RIN2 OGFRL1 EPHA2 CCNL2 AUH LYRM2 HEATR3 ZNF623 ZNF652 ZNF586 TRMT2B TRAPPC11 AIRIM SNX16 BBS10 ACVR1 DSN1
TRMT11 RESF1 NR1H2 MEIS2 MFSD11 KCTD5 ZNF665 GATC MAP3K20 TMEM184C USP27X CEMIP2 ZNF217 BRIP1 TMA16 TAF1A NUBPL USP16 PLD3 DNAJC3 CHUK CEP97 HCFC2
